Silenced gene: ADGRG5
Species: Homo sapiens
Database: CM4AI KOLF21J CRISPRi Gene Perturbation Atlas, Harmonizome

Up-regulated genes (274):
ABCC11, ACAA1, ACTG2, ACVRL1, ADAMTS9, ADAT3, ADCY4, ADGRG1, ADM5, ADPGK, ADTRP, AFTPH, AGBL4, AIPL1, AMACR, AMER2, ANGPTL5, ANGPTL8, ANKRD2, ANKRD30BL, APOBEC3H, ARHGAP9, ARMS2, ART3, ASB8,
ASCL2, ATP13A4, BAALC, BAG2, BCAS1, BCO2, BEST4, BMP5, BRDT, BTK, BTN1A1, BUD13, C2orf72, C6orf118, CAPN9, CARD18, CASQ1, CASS4, CATSPERH, CCDC15, CCR10, CCZ1, CDH10, CDH12, CDHR5,
CDKN2D, CFAP54, CHCHD2, CHRM1, CHRNA6, CIITA, CITED1, CLCA1, CLCF1, CLCN4, CLDN5, CLEC20A, CLEC5A, CLEC9A, CLIC3, CLTA, COX7B2, CPB2, CRYBB2, CSMD3, CTXND1, CXCR6, CYB5A, CYP2J2, DCAF4L1,
DCST1, DCST2, DIPK2B, DNAH12, DNAJC2, DRC12, DYTN, EHMT2, ENTHD1, EOMES, FA2H, FABP1, FAF2, FAM234A, FAM90A12, FBP1, FGF10, FNDC11, FOXD1, FRMPD1, FRMPD2, FUT3, FUT6, FZD1, GCM1,
GIPC3, GJB1, GLA, GNA15, GNAT3, GOLGA6L2, GOLGA8K, GPD1, GPR62, GREB1L, GREM1, GRM6, H2AC25, H2AP, H3C13, H3C3, H4C12, HAS1, HCFC2, HEATR9, HGD, HIC1, HLA-DMB, HMGB2, HMX3,
HORMAD2, ID2, IFITM1, IGSF9B, IKZF5, IL21R, INKA1, INSM1, INTU, ITGAD, KCNE1, KLLN, KMO, KTN1, LCN12, LDHD, LGI1, LIN9, LMAN1L, LOC107986837, LOC124903372, LONRF3, LRRC63, LTBP2, MAEL,
MAG, MAPK4, MARVELD3, MDK, MED23, MITF, MKRN1, MMP13, MOBP, MRRF, MS4A12, MSX1, MTCP1, MTNR1B, MTREX, MYL10, NDRG1, NHLRC4, NOTCH2NLC, NOVA1, NPM2, OPTC, OR10AG1, OR51B5, OR52H1,
OR9A2, OXT, PAX5, PCDHA2, PCDHA8, PDCD1, PITX2, PLA2G2A, POLR1A, PPEF2, PPP1R27, PRAM1, PRAP1, PRDM13, PROS1, PRRT4, PTGDR, PTGER1, PTK6, QNG1, RAB11FIP3, RAB4A, RAD21L1, RASA2, RFC2,
RGS20, RGS7, RHBDL3, RHOH, RNF103, RNF39, S100A10, S100A5, SCIN, SERINC4, SERPINA10, SERPINA5, SLC12A4, SLC16A5, SLC22A10, SLC22A11, SLC22A13, SLC23A3, SLC26A7, SLC34A2, SLC35G6, SLC46A3, SLC48A1, SLC4A1, SLC5A8,
SLCO1B3, SMG1, SMIM36, SMKR1, SNAI2, SNRPB2, SNU13, SOX13, SPATA31H1, SPDYE17, SPIN1, SPRR2F, STAR, STT3A, SV2C, SYCE1, SYNGR1, SYPL1, TAPBPL, TBC1D26, TDRD9, TEX35, TEX46, TEX48, THEM5,
TMEM72, TMOD4, TNMD, TPTE, TRAK2, TRIM73, TRIM74, TRIM77, TRPV6, UGT2B4, UPB1, UPK3A, UQCC4, UTS2, VBP1, VSIR, VTCN1, WNT16, WNT9B, WSB2, ZBBX, ZMYND10, ZNF492, ZNF843
